Gene set: helveticoside-6047
Species: Homo sapiens
Database: Harmonizome dataset CMAP Signatures of Differentially Expressed Genes for Small Molecules
Set type: small molecule perturbation
Association: gene-small molecule associations by differential expression of gene following small molecule perturbation
Measurement: gene expression by microarray

Increased expression (99):
- ADGRL3 (adhesion G protein-coupled receptor L3)
- ADM (adrenomedullin)
- AKAP8L (A-kinase anchoring protein 8 like)
- AKAP9 (A-kinase anchoring protein 9)
- ATF3 (activating transcription factor 3)
- AVPI1 (arginine vasopressin induced 1)
- BAIAP2 (BAR/IMD domain containing adaptor protein 2)
- BCL6 (BCL6 transcription repressor)
- BTG1 (BTG anti-proliferation factor 1)
- BUB1 (BUB1 mitotic checkpoint serine/threonine kinase)
- CCL19 (C-C motif chemokine ligand 19)
- CCN1 (cellular communication network factor 1)
- CCN2 (cellular communication network factor 2)
- CLDN1 (claudin 1)
- CLK1 (CDC like kinase 1)
- CLK4 (CDC like kinase 4)
- CTTN (cortactin)
- CYP1A1 (cytochrome P450 family 1 subfamily A member 1)
- CYP1B1 (cytochrome P450 family 1 subfamily B member 1)
- DLX2 (distal-less homeobox 2)
- DUSP1 (dual specificity phosphatase 1)
- DUSP4 (dual specificity phosphatase 4)
- EDN1 (endothelin 1)
- EED (embryonic ectoderm development)
- EFNA1 (ephrin A1)
- EFNB2 (ephrin B2)
- EGR1 (early growth response 1)
- EPHA2 (EPH receptor A2)
- EWSR1 (EWS RNA binding protein 1)
- FOS (Fos proto-oncogene, AP-1 transcription factor subunit)
- GEM (GTP binding protein overexpressed in skeletal muscle)
- GPRC5A (G protein-coupled receptor class C group 5 member A)
- H1-6 (H1.6 linker histone, cluster member)
- HBP1 (HMG-box transcription factor 1)
- HCFC2 (host cell factor C2)
- HES1 (hes family bHLH transcription factor 1)
- HNRNPD (heterogeneous nuclear ribonucleoprotein D)
- HOXC13 (homeobox C13)
- ID1 (inhibitor of DNA binding 1)
- ID2 (inhibitor of DNA binding 2)
- ID3 (inhibitor of DNA binding 3)
- ID4 (inhibitor of DNA binding 4)
- IER2 (immediate early response 2)
- IL6 (interleukin 6)
- IP6K2 (inositol hexakisphosphate kinase 2)
- IRS2 (insulin receptor substrate 2)
- JUN (Jun proto-oncogene, AP-1 transcription factor subunit)
- KLF10 (KLF transcription factor 10)
- KLF6 (KLF transcription factor 6)
- KLHL20 (kelch like family member 20)
- KLHL24 (kelch like family member 24)
- KLHL25 (kelch like family member 25)
- LDLR (low density lipoprotein receptor)
- MAFF (MAF bZIP transcription factor F)
- MAFG (MAF bZIP transcription factor G)
- MED25 (mediator complex subunit 25)
- NACA (nascent polypeptide associated complex subunit alpha)
- NFAT5 (nuclear factor of activated T cells 5)
- NR3C1 (nuclear receptor subfamily 3 group C member 1)
- NR4A2 (nuclear receptor subfamily 4 group A member 2)
- OVOL1 (ovo like transcriptional repressor 1)
- PCDH9 (protocadherin 9)
- PI4K2A (phosphatidylinositol 4-kinase type 2 alpha)
- PNRC1 (proline rich nuclear receptor coactivator 1)
- PPP1R15A (protein phosphatase 1 regulatory subunit 15A)
- RARG (retinoic acid receptor gamma)
- RASSF1 (Ras association domain family member 1)
- RGS16 (regulator of G protein signaling 16)
- RHOBTB3 (Rho related BTB domain containing 3)
- RNF24 (ring finger protein 24)
- RPL23AP32 (ribosomal protein L23a pseudogene 32)
- RPS4Y1 (ribosomal protein S4 Y-linked 1)
- SCUBE3 (signal peptide, CUB domain and EGF like domain containing 3)
- SERTAD3 (SERTA domain containing 3)
- SGPP1 (sphingosine-1-phosphate phosphatase 1)
- SH2D3A (SH2 domain containing 3A)
- SIK1 (salt inducible kinase 1)
- SKIL (SKI like proto-oncogene)
- SLC19A2 (solute carrier family 19 member 2)
- SLC38A2 (solute carrier family 38 member 2)
- SLC6A6 (solute carrier family 6 member 6)
- SPEN (spen family transcriptional repressor)
- SPRY4 (sprouty RTK signaling antagonist 4)
- STK17B (serine/threonine kinase 17b)
- STK24 (serine/threonine kinase 24)
- STX3 (syntaxin 3)
- TCF25 (TCF25 ribosome quality control complex subunit)
- TENT5A (terminal nucleotidyltransferase 5A)
- TRO (trophinin)
- TTLL5 (tubulin tyrosine ligase like 5)
- TXNIP (thioredoxin interacting protein)
- UBE2H (ubiquitin conjugating enzyme E2 H)
- ZBTB40 (zinc finger and BTB domain containing 40)
- ZBTB43 (zinc finger and BTB domain containing 43)
- ZC3H11A (zinc finger CCCH-type containing 11A)
- ZFAND6 (zinc finger AN1-type containing 6)
- ZMYM2 (zinc finger MYM-type containing 2)
- ZNF750 (zinc finger protein 750)
- ZZEF1 (zinc finger ZZ-type and EF-hand domain containing 1)

Decreased expression (99):
ZBED8 EEF2KMT BBX TRAPPC13 JRKL TBC1D22A ZXDC SLC25A28 POLI FAM30A DET1 CBR3 ALAS1 ANKRD46 LOC100287590 ZBTB3 THNSL1 NOL12 TRIM45 RSAD1 ZNF532 EIF2B3 SLF2 RPP40 POP1
ZNF250 NKAPD1 TRMT1L ETAA1 MXD3 THAP7 ZIC1 HPS4 LOC730101 TFB1M ARMCX1 TSEN2 ASB13 IFT70A FAN1 CHAC1 INO80D ERMAP ZC3H4 EHHADH ZBTB24 PRR3 ANKZF1 FADD GTF2E1
ZNF23 RRS1 HSPBAP1 WDR3 SLC1A5 RDH14 OXSM FANCF CHST8 TRIM27 SLC35C1 CAMTA1 ZNF302 ZFP30 RIBC2 NUDT13 TBC1D16 HPS6 ADAT1 GPR19 PAAF1 RHOBTB1 FAM86C1P IFRD1 CASP8
MPPED2 ORC3 BATF TBCCD1 KIZ CSRNP2 CSK SYBU ZNF248 FAM86B1 KRCC1 BMP4 PALB2 MKKS CORO2A ZKSCAN3 ZNF365 ZNF239 CCDC15 MAP6D1 XBP1 TBC1D31 PCF11 DNAAF2
